Gene list: Screen Isoginkgetin Blocks Elongation GSE86857 14
Species: Homo sapiens
Database: Enrichr library RNAseq Automatic GEO Signatures Human
Study: GSE86857
Set type: genes differentially expressed between conditions of a GEO RNA-seq study

Up-regulated or higher (249):
A2M, ACLY, ACSL4, ACTN1, ACTN4, ADAM12, ADAM19, ADGRL2, AHNAK2, AKAP12, AKR1C2, AKR1C3, ALCAM, ANXA1, ANXA10, ANXA5, APP, ARCN1, ARF1, ARHGAP5, ARL6IP1, ARMCX2, ARPP19, ATXN10, B4GALT1,
BASP1, BMPR2, BTF3, CALD1, CALR, CANX, CAPZA1, CAPZB, CAST, CAV1, CCN2, CCPG1, CD24, CD44, CD59, CDC42BPA, CDH2, CDKN2B, CENPF, CERS6, CFL1, CKAP4, CLIC1, CLIC4, CLTA,
CNN3, COL3A1, COL4A2, COL5A1, CSDE1, CTNNA1, CTNNB1, CUL4B, CYP1B1, CYP51A1, DAP, DNAJA1, DPYSL3, DSG2, DST, DSTN, EDIL3, EEF1A1, EEF1G, EID1, EPHA7, ERBIN, EZR, FAP, FAT1,
FBLN1, FBN1, FBXO32, FLNA, FLNC, FN1, FSCN1, FSTL1, FTH1, GALNT1, GLIPR1, GNG12, GOLGA4, GOLPH3, GSTP1, H1-5, HDLBP, HIF1A, HLA-B, HLA-C, HMGCR, HMGCS1, HSP90AA1, HSP90B1, IDH1,
IDI1, IFT57, IGFBP4, IGFBP7, IGFN1, IL6ST, INSIG1, IQGAP1, ITGAV, ITGB1, KCTD12, KDELR2, KIF5B, KLF9, KRT17, L1CAM, LAMA4, LAMB1, LAMB2, LIMS1, LITAF, LOX, LPL, LRRC59, LTBP1,
LUM, MAP1B, MAP2, MCAM, ME1, MEF2C, MGST1, MORF4L2, MSMO1, MSN, MTDH, MTPN, MTRNR2L11, MYH9, MYL12A, MYL9, MYO10, MYOCD, NFATC4, NRAS, NUCKS1, OAZ1, OLFML2A, P4HB, PALLD,
PALM2AKAP2, PDLIM5, PEG10, PERP, PFN1, PIEZO2, PLOD2, PLS3, PLXDC2, PPP1CB, PRDX1, PRKAR1A, PRUNE2, PSAP, PTMA, PTP4A2, PTPRK, PXDN, RAB31, RAB7A, RAI14, RAPH1, RDX, RHOA, RIMOC1,
ROBO1, RP11-466H18.1, RPL11, RPL19, RPL26, RPL8, RPS6, RPS6KA2, SC5D, SCARA3, SCD, SEMA3C, SEPTIN11, SERPINE1, SERPINE2, SF3B1, SH3BP4, SLC43A3, SLC6A6, SNRPD2, SNRPN, SOX9, SPINK6, SPOCK1, SQLE,
SRGN, SRP14, ST13, STARD4, STC2, STK32B, STOM, TAGLN2, TARS1, TAX1BP1, TCP1, TEK, TGFBI, THBS1, TIMP2, TKT, TLN1, TMSB10, TMSB4X, TMTC1, TOPORS, TPI1, TPM1, TPM3, TPM4,
TRIM16L, TUBA1B, TUBA4A, TUBB, TUBB6, TXN, TXNDC5, UBB, UBC, UBE2H, UQCRH, VASN, VIM, WNT5A, XRCC5, XRCC6, YBX1, YWHAE, YWHAG, YWHAQ, YWHAZ, ZBTB10, ZBTB38, ZFP91

Down-regulated or lower (250):
ABCC2 AC010970.2 AC011330.5 ADAMTS1 ADAMTS5 ADCY9 ADPGK AHSA2P ANGEL1 ANGPTL6 ANKRD23 AP004289.1 ARRDC1 ASPSCR1 ASS1 ATOH7 AUP1 B3GALT4 B3GNT7 BEST1 BEST2 BMP5 BNIP3P25 BORCS8 C10orf95
C15orf40 C19orf48P C4BPB CARD9 CBS CCDC92B CCNL1 CDC5L CFAP54 CH17-270A2.2 CHRNB2 CHST12 CLDN11 CLK3 COX7C CPA4 CSAD CSKMT CSPG4P11 CTC1 CTD-2006C1.13 CUL9 DBP DDX39B DGCR8
DKC1 DNAI7 DNAJB12 DNASE1 DND1P1 EIF4A1 EIF4A2 EML2 ENKD1 ENOSF1 EZH2 FA2H FAIM2 FAM86HP FANCA FASTKD4 FBXL22 FBXW12 FGF23 FLT1 FSD2 GABRE GAREM2 GGCX GLRX5
GNL3 GRAMD4P3 GRM6 H2AC6 H2AC8 H2BC26 H2BC8 H3C8 H4C16 H4C5 H4C8 HERC2P3 HINT3 HLA-DQA1 HNRNPA3P6 HNRNPUP1 HSPA8 HTN1 HTR2B INPP5D IQCJ-SCHIP1 JAM3 KLF15 KLLN KLRC2
KLRC4-KLRK1 LCNL1 LMTK1 LRRC26 LRRC37A4P LTO1 MAB21L2 MAP1LC3B MCMDC2 MICA MMP28 MMS19 MOGS MOV10 MST1R MT-ND6 MYPN MZF1 NAV3 NBPF26 NCALD NEU3 NEUROD2 NOP53 NOP56
NPHP3-ACAD11 NPIPA8 NPM1P14 NUTM2HP PCID2 PCSK6 PFAS PHB2 PITX3 PLCH2 PMS2P10 PMS2P7 POLR2J3 PPAN-P2RY11 PRCP PRDM15 PRDX3P2 PRRG2 PRRG3 PRSS12 PRTG PSMD10P1 PTCH2 PTGDR2 RABGGTB
RACK1 RAD51D RANBP1 RBMX RDH16 RGS16 RIMKLB RIMS4 RMND5B RP1-76C18.1 RP11-101O6.2 RP11-1348G14.6 RP11-423H2.1 RP11-474L11.5 RP11-47I22.4 RP11-480G7.2 RP11-488L18.4 RP11-677M14.6 RP11-864I4.1 RP11-96L14.7 RP4-800G7.2 RPL10 RPL12P16 RPL13 RPL13A
RPL17 RPL18A RPL21 RPL22L1 RPL23 RPL23A RPL27A RPL3 RPL32 RPL4 RPL5 RPL7A RPLP2 RPS11 RPS13 RPS18 RPS2 RPS20 RPS3A RPS6KA6 RPS8 RPSA RTN4RL2 SBK1 SCYL3
SEPTIN1 SETD6 SFT2D3 SH3GLB2 SHF SHISA9 SIAE SINHCAFP3 SLC12A3 SLC27A5 SLC35E3 SLC35G6 SLC60A2P1 SNHG32 SNHG33 SNX31 SNX5 SPIRE2 SPPL2B SRP54-AS1 SSBP2 SSR4P1 SULT1A1 SUPT7L TAF1D
TBC1D10C TFAP2A TM4SF19 TMC5 TMEM107 TMEM139 TMEM42 TPRG1 TPT1 TRMT5 TSPAN8 TTI2 TYSND1 USP8 VMP1 WDPCP WDR6 WFIKKN1 ZMYM2 ZNF333 ZNF397 ZNF432 ZNF638 ZNF692 ZNG1C
